Gene set: Irinotecan-5 mg/kg in Saline-Rat-Heart-3d
Species: Rattus norvegicus
Database: Enrichr library DrugMatrix
Set type: genes differentially expressed in rat or human cells and tissues after a compound
Resource: https://ntp.niehs.nih.gov/drugmatrix/

Up-regulated or higher (291):
Bzw1, Plekhb2, Pnpla2, Mrpl28, Adamts1, Rrp7a, Tmem134, Bpnt1, Ndufa5, Wls, Cox15, Smim3, Ppp1r3c, Cryab, Gnb1, Ndufb11, Trir, Tmod1, Mag, Cd36, Ucp2, Cblb, Rab28, Ldha, Igfbp3,
Mrps5, Atp5mc1, Pdp1, Atp5mc3, Rab4a, Mybpc3, P4hb, Tgm2, Glod5, Nlgn2, Get4, Gadd45a, Sesn1, Tspan3, Wipf3, Mmp2, Atp6v1c1, Nexn, Myadm, Hspb6, Ltbp4, Ivns1abp, Cox8b, Tnfrsf12a, Fermt2,
Chmp5, Arrdc2, Cyp4b1, Actn2, Rpl10, Tagln2, Sult1a1, Myl3, Dusp2, Isg20l1, Hmox1, Abhd18, Ndrg1, Stat3, Rab11a, Tmed2, Eln, Fez2, Eif4ebp1, Ndufs7, Abi3bp, Myh9, Npm1, Sec11a, Ccng1,
Vps51, Hnrnpa1, Psma6, Psma4, Stard7, Pecr, Clu, Rgs5, Psma1, S100a4, Tmem222, Septin2, Col4a1, Arf4, Lypla1, Ramp2, Anxa1, Mgp, Pola2, Acta2, Hspb7, Atf3, Cyb561, Ube2b, Purb,
Fam107a, Cdc50a, Selenow, Ccl2, Akap12, Thada, Cstb, Clic4, Lum, Acadvl, Perp, Dusp7, Rapgef5, Enc1, Cox6a2, Hadhb, Sox18, Armcx3, Cops9, Cavin3, Hmgb2, Spink8, Mrfap1, Col6a3, Srsf11,
Sertad1, Anp32e, Casq2, Gfpt2, Pgap6, Mxd4, Adamts9, Baat, C1qb, Nap1l4, Spry1, Snx3, Resf1, Dao, Rhoc, Col5a1, Tpm4, Vegfa, Anxa5, Cdc42ep4, Selenop, Ssr3, Tacr1, Wbp1l, Rtl8a,
Nid1, Cavin1, Eif5, F3, G3bp2, Dot1l, Slc7a6, Rtn1, C19h1orf198, Rnf19a, C1qc, Tmem65, Amhr2, Col4a5, Hmga2, Emc10, Prph, Tsc22d3, Timp4, Lgals3bp, Atp1b1, Glul, Sert1, Pdlim3, Fkbp1a,
Xab2, Klf9, Paqr6, LOC120101643, Dab2ip, Atp5f1c, Spsb1, Ddc, Alox15, Arid2, Tns1, Inha, Gdi2, Tsc22d4, Itpa, Postn, Adamtsl4, Copa, Ubqln1, Immt, Cdc42, Htra3, Dstn, Ifngr1, Herpud1,
Trim63, Ppp2r1b, Rab11b, Plat, Plekha1, Nt5e, Adam10, Mfap5, Banf1, Rcan2, Nedd4, Ccn2, Hipk1, Rpl6, Sdhd, Pabir1, Casq1, Tsc22d1, Tmem252, Sh3bgr, Pgk1, Inhbe, Lyve1, Xirp1, Retsat,
Kcna2, Pdlim5, Ldhal1, Adora3, Canx, Pmp22, Fkbp5, Srsf5, Slc25a4, Fam111a, Baiap2, Terf2ip, S100b, Dennd5a, Pecam1, Dst, Cnn3, Dlat, Gpcpd1, Tmed7, Tcp11l2, Ppp4r1, Gda, Cdkn1a, Pdlim1,
Fhl1, Sorbs2, Capn15, Hspa5, Tob2, Lmcd1, Gpihbp1, Cebpd, Alas2, Itgb1, Hacd1, Map2k1, Suclg1, Rraga, Ybx3, Pdk4, Acsl1, Timm8a1, Kcna5, Dram2, Fgl2, Pphln1, Aifm1, S100a16, Uso1,
Esam, Ccni, Rab29, Schip1, Nrep, Popdc2, RT1-DMb, LOC690109, Rarres2, Fam120a, Csrp3, Ece1, Snw1, Fgf1, Arl8b, Cpeb4

Down-regulated or lower (308):
Acadl, Acadm, Acads, Acat1, Acot13, Acox1, Acta1, Actr10, Acyp1, Adprhl1, Afg3l2, Ak3, Akap17a, Akr1a1, Akr1b1, Alas1, Alkbh3, Amfr, Anapc11, Ankmy2, Ankrd10, Ankrd9, Apoo, Arhgap18, Arhgap21,
Arl2bp, Arl6ip5, Atp5f1a, Atp5f1d, Atp5mf, Atp5po, Babam2, Bag3, Bmal1, Bola1, Bri3, Brox, Btg2, C1h19orf81, C20h6orf136, Card19, Ccdc47, Cdv3l1, Chchd3, Chkb, Churc1, Cidea, Cisd3, Ckm, Clpp,
Clpx, Cmbl, Coa5, Cog3, Col6a1, Cops6, Coq10a, Coq3, Cox17, Cox7b, Cpt1b, Cpt2, Crat, Cs, Csde1, Cx3cl1, Cxxc5, Dcn, Ddit4l, Decr1, Depp1, Dhrs7c, Dlc1, Dmac1, Dmac2,
Dnajc15, Dnlz, Dnpep, Dsp, Dyrk2, Echdc2, Eci3, Eef1b2, Eef2, Egln1, Eif3h, Emc2, Etfb, Fabp4, Fahd2a, Fam89b, Fbh1, Fbxw5, Folr1, Fos, Fuom, G0s2, Gadd45gip1, Gja1, Glrx3,
Gpc1, Gpx3, Gspt1, Gstp1, Guk1, Hadh, Hdip1, Hhatl, Hikeshi, Hprt1, Hspa8, Hspe1, Ibsp, Ier2, Igfbp5, Inpp5a, Ints13, Itga7, Itgb1bp2, Jtb, Kars1, Kgd4, Klf4, Klf6, Kmt2b,
Lamb1, Lamp1, Lamtor1, Lamtor4, Laptm4b, Ldaf1, Ldhb, Lhfpl6, Lix1l, LOC100910973, Lrpprc, Ltap1, Luc7l2, Macrod1, Man1c1, Mat2b, Mavs, Mccc1, Mcrip2, Mdh2, Me3, Mef2a, Mfn2, Mgat3, Micos10,
Miga2, Mims1, Mlycd, Mmp14, Mmp15, Mpc1, Mrpl11, Mrpl16, Mrpl18, Mrpl27, Mrpl30, Mrpl42, Mrpl53, Mrps12, Mrps16, Mrps23, Mrps24, Mtus1, Myh11, Mylk3, Ncln, Ndufaf3, Ndufb10, Ndufb5, Ndufb7,
Ndufb8, Ndufs2, Ndufv2, Nfe2l2, Nfib, Nme2, Nnt, Nomo1, Nr0b2, Ntmt1, Nudt4, Obscn, Ola1, Optn, Ostf1, Otud4, Pacc1, Pacsin2, Park7, Pcca, Pccb, Pde4dip, Penk, Pgp, Phlda1,
Phpt1, Pkdcc, Pklr, Pla2g5, Plaat3, Plbd2, Plk2, Pnrc1, Polr2f, Ppif, Ppp1r18, Ppp2ca, Prp2, Prpf6, Psmb3, Psmb7, Psmc1, Psme1, Ptp4a3, Pts, Qki, Rabl6, Ran, Rangrf, Rbbp7,
Rbis, Rbm18, RGD1564906, Rgs2, Rnf10, Rnf7, Rnpep, Rpl12, Rpl21, Rpl23, Rpl29, Rpl32, Rps10, Rps11, Rps15, Rps17, Rps19, Rps3a, Rps6, Rps8, Rrad, Rreb1, Rsl1d1, RT1-Da, Rtn2,
Rufy1, Rxrg, Samm50, Sar1b, Sdcbp, Sdf4, Sgcb, Sh2b1, Slc12a7, Smpd1, Snn, Sod1, Son, Sorbs1, Sox4, Sparc, Sparcl1, St3gal5, St3gal6, Tbca, Tcea3, Tgoln2, Tie1, Timm10, Tle5,
Tmem11, Tmem126a, Tmem256, Tmem38a, Tmem82, Tnfsf12, Tnni3, Tpd52l1, Tpm1, Tpt1, Trappc2l, Trim35, Tsen34, Tuba1b, Tubb4b, Tyrobp, U2surp-ps1, Ubqln4, Ubr7, Ugp2, Uqcc2, Uqcrh, Urod, Vdac2, Vdac3,
Vegfb, Vim, Wdr83os, Wsb2, Ybx1, Zfp219, Zfp36, Zfp36l1
